Organism: Homo sapiens
Source: Enrichr library LINCS L1000 Chem Pert
Set type: genes differentially expressed after treatment with a drug or compound
Resource: https://clue.io/

Up-regulated or higher (44):
NTRK2, PPIA, KLF9, NAXD, ASB4, BNIP3, IFNAR1, PTMA, KCNF1, IL22RA1, CAD, PID1, MELK, CACYBP, CACNA1G, RNF19B, H2BC8, MRPS16, DECR2, DR1, ADH5, HUS1, ALDOA, BMP15, ASRGL1,
STMN1, RAB11B, ETV2, PPP1R14B, LMF2, ALDH9A1, MT1G, TBX10, DSG2, ITSN2, GMNN, RGS10, B9D2, IGHMBP2, AURKA, NOTCH1, WSB1, ZNF329, BICD2

Down-regulated or lower (17):
- ATP6V0C (ATPase H+ transporting V0 subunit c)
- ATXN1 (ataxin 1)
- BAD (BCL2 associated agonist of cell death)
- CACNA1I (calcium voltage-gated channel subunit alpha1 I)
- CD320 (CD320 molecule)
- CFAP68 (cilia and flagella associated protein 68)
- CIB2 (calcium and integrin binding family member 2)
- CLDN7 (claudin 7)
- CYP51A1 (cytochrome P450 family 51 subfamily A member 1)
- DHX38 (DEAH-box helicase 38)
- DKC1 (dyskerin pseudouridine synthase 1)
- GINS1 (GINS complex subunit 1)
- GNRHR (gonadotropin releasing hormone receptor)
- KIF5C (kinesin family member 5C)
- NALF2 (NALCN channel auxiliary factor 2)
- SMG7-AS1 (SMG7 antisense RNA 1)
- STAT1 (signal transducer and activator of transcription 1)

Gene list: CPC006 SW620 6H-tamoxifen citrate-28.39
